S1PR3 knockdown 96h HEPG2
Homo sapiens, Enrichr library L1000 Kinase and GPCR Perturbations

Set type: genes differentially expressed after knockdown, knockout, mutation or overexpression of the named gene
Resource: https://clue.io/

Up-regulated or higher (300):
ABCB4, ACVR2A, ADAM5, ADCY9, ADM2, ADNP, AFDN, AHDC1, ALG12, ALPI, AMBP, AMELX, ANAPC13, ANGEL2, AP1G2, AP1M2, AP3S2, APOE, ARL15, ARVCF, ASGR2, ATOH1, ATP2B2, ATP6V1C1, ATXN3L,
BAIAP2L2, BAIAP3, BARX2, C8A, CABIN1, CACFD1, CACNG5, CBX2, CCDC57, CCDC87, CCDC93, CCZ1B, CD1E, CDADC1, CDH4, CEACAM8, CHRM4, CHST5, CLDN6, CLUH, CMKLR1, CMTR1, CNOT4, COPE, CREB3L1,
CSNK1E, CTNND2, CTNS, CYP11B2, CYP1B1, CYP2A7P1, CYP2U1, DCAF1, DIP2A, DOC2B, DPP3, DTNA, DUS4L, DYM, DZIP3, EDN2, EEF1AKMT2, ENOX2, ENTPD5, EPM2A, ERICH1, ETFA, ETFB, EVX1, EXOC3,
EXOSC1, FAM215A, FAM90A1, FBXO22, FBXO3, FETUB, FGFR2, FLJ11292, FMNL1, FN3K, FOXA1, FOXO4, FSCN3, G3BP1, G6PC2, GAD2, GARNL3, GDF15, GGTLC1, GJA8, GJD2, GNL3LP1, GNRH2, GPM6A, GPRC5B,
GPX5, GRIK5, GRSF1, GSTA1, GSTCD, GTF2I, GUCY1A2, H2AC16, H2BC13, H3C11, HAUS2, HCG9, HCRTR2, HELZ, HEYL, HIC2, HIVEP3, HLA-DOA, HNRNPK, HOXA11, HOXB6, HS3ST3B1, HSPA1L, IFNA1, IFT46,
IKBKB, IL17A, INHBC, IQCH, KCMF1, KCNA4, KCNJ5, KCNK10, KCNK13, KCNQ2, KCTD14, KDM5B, KIF17, KIF24, KIF25-AS1, KIF3B, KLHL25, KRT8, KTN1, LAMB4, LGALS13, LILRB4, LIN37, LINS1, LOC100287387,
LOC81691, LPAL2, LRRTM2, LSM4, MAGEA4, MAGIX, MAP9, MAPK4, MCTP2, MED16, MED22, MEPCE, MMP27, MOGAT2, MTRF1L, MTRR, MYOM2, NAB2, NDOR1, NEU2, NEUROG1, NIPAL2, NPY6RP, NR6A1, NRXN2,
NUDT18, NUDT7, OAZ3, OPHN1, OPN1SW, OR1G1, OSBP, PAAF1, PAX1, PAX2, PCDH11Y, PCDHB6, PDE6B, PDE8A, PDHA2, PDYN, PEPD, PEX3, PFDN6, PHF20, PIK3R3, PIK3R4, PLCH1, PLEKHM1, POU4F3,
PPARA, PPBPP2, PPP1R13B, PPP1R14D, PPP1R3A, PPP2CA, PRCC, PRDM11, PREP, PRPF40A, PRR34, PRY, PSKH1, PSMB10, PVT1, RAB11B, RB1, RECQL5, RENBP, RGS12, RGS6, RNF126, RNF31, RPA4, RPL6,
RPS6, RRAGB, RUNX1T1, RYR3, SAMSN1, SATB2, SEC14L5, SERPINF2, SHANK1, SIPA1L1, SIRPA, SLC39A1, SLC8A1, SLITRK2, SLITRK3, SMARCA2, SMARCD2, SNAPC5, SPHK2, SPTBN5, SPTSSA, SREBF1, SSX7, STAP2, STATH,
STX7, SYNGR4, SYT2, TAPBP, TBL1Y, TDRD12, TEX11, TEX13B, TGFB2, THAP9, TIAM2, TIGD6, TIMM17B, TMEM177, TMEM254, TMEM39B, TMSB4Y, TNP2, TP53AIP1, TRMT61A, TSEN2, TTF2, TTLL1, TUBB7P, TULP1,
TULP2, TXNDC9, UBE2L6, UCKL1, UFL1, ULK1, USP39, VIPAS39, VPS41, VPS50, VRK3, VRTN, VWA5A, WHR1, WNT3, WSCD1, XIST, ZBED4, ZBTB24, ZBTB44, ZNF362, ZNF468, ZNF471, ZNF473, ZNF549

Down-regulated or lower (300):
MPZL2, HIGD1A, CA5B, ADH7, ETV7, UTP18, KRT23, STMN4, GDPD3, CDK7, ADCY6, ZNF282, TMEM109, RPS15A, GFRA2, CDKN2A, CHST11, FLT3LG, KLHDC8A, QSER1, LZTS3, LGALS14, DNA2, DDHD2, SLC16A5,
TCP10L3, GTF2H3, ATP6V1B2, KCNK7, SLC9A1, OBSCN, ITGB5, PCDHB1, ROM1, MICA, PPARD, EPHB2, SEL1L, IHH, IDH3B, POLL, TCL6, TMED5, FASLG, MRPS16, KIR2DS2, IST1, GOSR2, GABRG3, ZNF143,
BTN2A1, CASC3, PLAC1, GRAP2, ANKS1B, SEMA3G, KLHL20, CLTC, TYROBP, GPD1, PSMC2, RPN1, DDX54, NOL9, SLC12A4, C10orf95, KCNN1, MAPRE2, ANKRD36, IRF5, JPH2, SNORA21, SAMD14, GATA2, ARHGEF26,
S100A13, RCE1, KRT33B, TAOK2, HEBP1, HAUS5, NRP2, SLC11A1, BRCC3, BORA, TAF4, BAG4, FXR2, LOC100506469, ILK, TRMT13, NRIP3, HSPA8, DSC3, ITPR3, TSPY1, PRR3, STIM1, MID1IP1, CITED1,
KAT6A, KARS1, KDM4C, MOS, HERC3, HTR5A, OXCT2, NPR2, MBNL1, NEUROG3, GNS, ZNF329, MMP20, NUBP2, BID, HOXC13, TRAPPC10, CEMIP2, EDEM1, SF3A3, FRMD4B, MAFK, NOL6, MAN1A2, MBTPS2,
CSTF2, ADPRM, C3orf52, ARHGEF2, STRN, SEC24C, RPS6KA6, RPS26, MALT1, MLLT10, RALB, LHX5, FRS3, TPST1, DPF3, MET, IP6K1, PPP4R1, VPS13D, EFEMP2, NAA38, ITGB8, TBC1D19, KCNH1, TTF1,
PHKA1, GFPT1, KMT5A, ZNF195, MAP6D1, NUP153, HSD17B10, CLDN9, PSMD2, ARF4, PHLDB1, EMP1, PFDN1, ADAM19, ARHGEF5, GNAI1, GEMIN4, FILIP1L, CCDC81, ATF7, PACC1, ARHGEF10L, GCHFR, CST8, ACOX1,
SGCB, AURKAIP1, DR1, STK24, LOC100507630, FMO2, MAPK8IP3, RRP1, ZFX, CCDC68, USP6NL, ARHGEF11, POLR1E, HEATR3, UBE3C, PURG, KCNE2, PPARG, PLCB4, HDAC1, E2F6, TMEM41B, FIS1, C11orf16, SLC29A3,
CASR, LY6G6C, LRCH1, KRTAP1-3, MRE11, SLC25A40, TNMD, SLC25A12, MINDY2, TMX1, FGF3, CPLX2, ZDHHC18, CRYZ, SLC19A1, SETD2, BORCS8, AP2B1, EIF5, ACKR2, MARCHF7, ZNF276, TMEM106B, NUCB2, SCN5A,
KCTD2, KCNC2, PROSER1, HNRNPU, CRYBG2, C11orf58, ATF1, GAB1, IK, MTMR8, GOLT1B, BICD1, HACD3, GSTP1, SCGB2A1, VAV2, HIRIP3, TYRO3, FOXP3, SMPD1, NDC1, PPIA, LRRC8E, S100A6, PSME1,
STMN1, SATB1, MRPS30, TPI1, SF3B3, NRF1, XBP1, S100A12, LCAT, CDA, CDC27, ROCK2, TMEM243, NUDT4, GNA11, SPAST, SPCS3, HRAS, TBC1D29P, CYREN, FCHSD2, KAT6B, MPP3, C1GALT1C1, SLC25A14,
LOC730227, LBR, FKBP15, INPP4B, NPAS2, RNF185, NPY2R, EMC8, RPS3, DIS3, CBR3, MRPS18A, ZNF215, RHOV, SRGAP2, ATXN7L1, APC2, NDUFB7, TBPL1, KIF20B, CCR10, PUM2, NPPA, SRF, SH2D1A
